Gene set: CRCGN013_HEPG2_24H:H23
Species: Homo sapiens
Database: Harmonizome dataset Carcinogenome Chemical Perturbation Carcinogenicity Signatures
Description: pyrimethamine 2.54 um perturbation at 24 h in HEPG2 (Carcinogenome)
Set type: small molecule perturbation
Association: gene-small molecule perturbation associations by differential expression of gene following small molecule perturbation
Measurement: gene expression by L1000 assay

Increased expression (70):
KIFBP, E2F2, CHMP6, MYLK, NUDT9, CNPY3, GPER1, CDPF1, UBQLN2, CHN1, TIMP2, ADGRE5, PNKP, ADAT1, CDC45, INPP1, ACOT9, S100A4, GRWD1, EGF, RRAGA, MVP, IER3, CGRRF1, DNMT3A,
CCL2, GLRX, KHDC4, RRS1, FHL2, GATA3, TIAM1, TBP, VAV3, SPAG7, CLPX, DUSP6, BTK, ANO1, DCUN1D4, GSTZ1, CTSL, KCNK1, BBOX1, FXYD2, ERBB3, SNX7, RPP38, DCTN1, UFM1,
CEBPD, FAT1, ITGA2, PLSCR1, PISD, EPN2, NOSIP, TRIB1, SLC17A3, LCN2, TSPAN4, GARRE1, STXBP2, SQOR, SLC22A11, KCNC1, CCDC198, ETV2, MRC1, CDKL1

Decreased expression (55):
- CCNB1 (cyclin B1)
- NT5DC2 (5'-nucleotidase domain containing 2)
- ISOC1 (isochorismatase domain containing 1)
- GNAS (GNAS complex locus)
- CASP3 (caspase 3)
- FABP5 (fatty acid binding protein 5)
- CCDC86 (coiled-coil domain containing 86)
- TRAP1 (TNF receptor associated protein 1)
- CNDP2 (carnosine dipeptidase 2)
- FGFR4 (fibroblast growth factor receptor 4)
- ANKRD10 (ankyrin repeat domain 10)
- AURKB (aurora kinase B)
- ZW10 (zw10 kinetochore protein)
- LDHD (lactate dehydrogenase D)
- SLC7A5 (solute carrier family 7 member 5)
- PPP2R3C (protein phosphatase 2 regulatory subunit B''gamma)
- NFKBIA (NFKB inhibitor alpha)
- RUVBL1 (RuvB like AAA ATPase 1)
- TM9SF3 (transmembrane 9 superfamily member 3)
- RHEB (Ras homolog, mTORC1 binding)
- B4GAT1 (beta-1,4-glucuronyltransferase 1)
- FBXL12 (F-box and leucine rich repeat protein 12)
- DDIT4 (DNA damage inducible transcript 4)
- CRELD2 (CRELD disulfide isomerase 2)
- PSRC1 (proline and serine rich coiled-coil 1)
- MAP4K4 (mitogen-activated protein kinase kinase kinase kinase 4)
- PEG10 (paternally expressed 10)
- ZDHHC6 (zDHHC palmitoyltransferase 6)
- GOLT1B (golgi transport 1B)
- MELK (maternal embryonic leucine zipper kinase)
- TXNDC9 (thioredoxin domain containing 9)
- TRIB3 (tribbles pseudokinase 3)
- DERA (deoxyribose-phosphate aldolase)
- KDM3A (lysine demethylase 3A)
- VAT1 (vesicle amine transport 1)
- DNM1L (dynamin 1L)
- PIM2 (Pim-2 proto-oncogene, serine/threonine kinase)
- ABCB6 (ATP binding cassette subfamily B member 6 (LAN blood group))
- UBE3C (ubiquitin protein ligase E3C)
- NLRP2B (NLR family pyrin domain containing 2B)
- MYBL2 (MYB proto-oncogene like 2)
- CEBPA (CCAAT enhancer binding protein alpha)
- HMGCR (3-hydroxy-3-methylglutaryl-CoA reductase)
- KCTD7 (potassium channel tetramerization domain containing 7)
- TUBB6 (tubulin beta 6 class V)
- AKAP8 (A-kinase anchoring protein 8)
- MTREX (Mtr4 exosome RNA helicase)
- AZIN1 (antizyme inhibitor 1)
- IL6 (interleukin 6)
- COG4 (component of oligomeric golgi complex 4)
- NENF (neudesin neurotrophic factor)
- PRPF19 (pre-mRNA processing factor 19)
- ALDH9A1 (aldehyde dehydrogenase 9 family member A1)
- PCNA (proliferating cell nuclear antigen)
- CCNB2 (cyclin B2)
